Organism: Homo sapiens
Source: Harmonizome dataset LINCS L1000 CMAP Signatures of Differentially Expressed Genes for Small Molecules
Set type: small molecule perturbation
Association: gene-small molecule associations by differential expression of gene following small molecule perturbation
Measurement: gene expression by L1000 assay

Increased expression (36):
- G3BP1 (G3BP stress granule assembly factor 1)
- IPO13 (importin 13)
- VEGFA (vascular endothelial growth factor A)
- LUM (lumican)
- MAP7 (microtubule associated protein 7)
- SHC1 (SHC adaptor protein 1)
- TRIM2 (tripartite motif containing 2)
- TXNIP (thioredoxin interacting protein)
- POLR2K (RNA polymerase II, I and III subunit K)
- DNM1L (dynamin 1L)
- PEA15 (proliferation and apoptosis adaptor protein 15)
- PTPRF (protein tyrosine phosphatase receptor type F)
- IL13RA1 (interleukin 13 receptor subunit alpha 1)
- RSRP1 (arginine and serine rich protein 1)
- GPNMB (glycoprotein nmb)
- STS (steroid sulfatase)
- HLA-DQA1 (major histocompatibility complex, class II, DQ alpha 1)
- TRIB1 (tribbles pseudokinase 1)
- 1060P11.3
- CAV1 (caveolin 1)
- MAN1A1 (mannosidase alpha class 1A member 1)
- ADCY1 (adenylate cyclase 1)
- S100A13 (S100 calcium binding protein A13)
- DLD (dihydrolipoamide dehydrogenase)
- SPARC (secreted protein acidic and cysteine rich)
- TMSB15A (thymosin beta 15A)
- ENPP2 (ectonucleotide pyrophosphatase/phosphodiesterase 2)
- RAD23B (RAD23 nucleotide excision repair protein B)
- CD52 (CD52 molecule)
- CCN3 (cellular communication network factor 3)
- YWHAE (tyrosine 3-monooxygenase/tryptophan 5-monooxygenase activation protein epsilon)
- CAMK2N1 (calcium/calmodulin dependent protein kinase II inhibitor 1)
- HSP90B1 (heat shock protein 90 beta family member 1)
- HDGFL3 (HDGF like 3)
- DEPTOR (DEP domain containing MTOR interacting protein)
- SLC6A8 (solute carrier family 6 member 8)

Decreased expression (30):
- AGT (angiotensinogen)
- ASCL1 (achaete-scute family bHLH transcription factor 1)
- ATP6V0E2 (ATPase H+ transporting V0 subunit e2)
- CALCA (calcitonin related polypeptide alpha)
- CALM1 (calmodulin 1)
- CDH1 (cadherin 1)
- CDH2 (cadherin 2)
- CELF2 (CUGBP Elav-like family member 2)
- COTL1 (coactosin like F-actin binding protein 1)
- FCGBP (Fc gamma binding protein)
- FLG (filaggrin)
- GPM6B (glycoprotein M6B)
- HBB (hemoglobin subunit beta)
- IL6ST (interleukin 6 cytokine family signal transducer)
- ITPRID2 (ITPR interacting domain containing 2)
- LAMP5 (lysosome associated membrane protein 5)
- LORICRIN (loricrin cornified envelope precursor protein)
- LPL (lipoprotein lipase)
- NAV3 (neuron navigator 3)
- PLK2 (polo like kinase 2)
- RBP1 (retinol binding protein 1)
- RHOBTB3 (Rho related BTB domain containing 3)
- RUBCNL (rubicon like autophagy enhancer)
- SIDT2 (SID1 transmembrane family member 2)
- SPOCK2 (SPARC (osteonectin), cwcv and kazal like domains proteoglycan 2)
- TENT5A (terminal nucleotidyltransferase 5A)
- TFAP2A (transcription factor AP-2 alpha)
- TP53 (tumor protein p53)
- TUBB2A (tubulin beta 2A class IIa)
- ZIC1 (Zic family zinc finger 1)

Gene set: BRD-K75532464_FTI-276 Trifluoroacetate_SW620_6.0_h_10.0_um
